Organism: Homo sapiens
Source: Harmonizome dataset LINCS L1000 CMAP Chemical Perturbation Consensus Signatures
Set type: small molecule perturbation
Association: gene-small molecule associations by differential expression of gene following small molecule perturbation
Measurement: gene expression by L1000 assay

Increased expression (8):
RPS4Y1, STAT5B, ADH1C, RPL12, EIF3F, RPL37, FZD7, PSMB2

Decreased expression (11):
- TIMELESS (timeless circadian regulator)
- CCDC33 (coiled-coil domain containing 33)
- DNAJB6 (DnaJ heat shock protein family (Hsp40) member B6)
- PLA2G4A (phospholipase A2 group IVA)
- MAPKAPK5 (MAPK activated protein kinase 5)
- P4HTM (prolyl 4-hydroxylase, transmembrane)
- XIC (X chromosome inactivation center)
- ESM1 (endothelial cell specific molecule 1)
- TMPRSS11E (transmembrane serine protease 11E)
- PHIP (PHIP subunit of CUL4-Ring ligase complex)
- XPNPEP1 (X-prolyl aminopeptidase 1)

Gene list: BRD-K76252019
